# BRD-K65182930_NVP-AUY922_MCF10A_3_h_0.04_um

Organism: Homo sapiens
Source: Harmonizome dataset LINCS L1000 CMAP Signatures of Differentially Expressed Genes for Small Molecules
Set type: small molecule perturbation
Association: gene-small molecule associations by differential expression of gene following small molecule perturbation
Measurement: gene expression by L1000 assay

Increased expression (42):
- CP (ceruloplasmin)
- INHBB (inhibin subunit beta B)
- BAG3 (BAG cochaperone 3)
- AQP4 (aquaporin 4)
- MSX1 (msh homeobox 1)
- CDH2 (cadherin 2)
- UCP2 (uncoupling protein 2)
- AGR2 (anterior gradient 2, protein disulphide isomerase family member)
- HSPA8 (heat shock protein family A (Hsp70) member 8)
- CXCL8 (C-X-C motif chemokine ligand 8)
- LOX (lysyl oxidase)
- P4HA2 (prolyl 4-hydroxylase subunit alpha 2)
- FGFR2 (fibroblast growth factor receptor 2)
- DNAJB2 (DnaJ heat shock protein family (Hsp40) member B2)
- JMJD6 (jumonji domain containing 6, arginine demethylase and lysine hydroxylase)
- HSPH1 (heat shock protein family H (Hsp110) member 1)
- MATN2 (matrilin 2)
- CHI3L2 (chitinase 3 like 2)
- HSPA2 (heat shock protein family A (Hsp70) member 2)
- AKR1C1 (aldo-keto reductase family 1 member C1)
- CRYAB (crystallin alpha B)
- HSPB1 (heat shock protein family B (small) member 1)
- GJA1 (gap junction protein alpha 1)
- EFNB2 (ephrin B2)
- COL3A1 (collagen type III alpha 1 chain)
- QPRT (quinolinate phosphoribosyltransferase)
- CBR3 (carbonyl reductase 3)
- EGLN3 (egl-9 family hypoxia inducible factor 3)
- DEFB1 (defensin beta 1)
- 1060P11.3
- PLOD2 (procollagen-lysine,2-oxoglutarate 5-dioxygenase 2)
- IFI27 (interferon alpha inducible protein 27)
- COL1A2 (collagen type I alpha 2 chain)
- DNAJA1 (DnaJ heat shock protein family (Hsp40) member A1)
- TMEM100 (transmembrane protein 100)
- CD40 (CD40 molecule)
- GPX3 (glutathione peroxidase 3)
- HSPA6 (heat shock protein family A (Hsp70) member 6)
- NMB (neuromedin B)
- EFEMP1 (EGF-like fibulin extracellular matrix protein 1)
- DNAJB1 (DnaJ heat shock protein family (Hsp40) member B1)
- CACYBP (calcyclin binding protein)

Decreased expression (58):
- ADRB2 (adrenoceptor beta 2)
- APOD (apolipoprotein D)
- AREG (amphiregulin)
- CCN1 (cellular communication network factor 1)
- CEBPD (CCAAT enhancer binding protein delta)
- CREB1 (cAMP responsive element binding protein 1)
- CRYBG1 (crystallin beta-gamma domain containing 1)
- DSE (dermatan sulfate epimerase)
- DUSP1 (dual specificity phosphatase 1)
- DUSP4 (dual specificity phosphatase 4)
- DUSP6 (dual specificity phosphatase 6)
- EGR1 (early growth response 1)
- EPHA3 (EPH receptor A3)
- EREG (epiregulin)
- F13A1 (coagulation factor XIII A chain)
- FAP (fibroblast activation protein alpha)
- FLRT2 (fibronectin leucine rich transmembrane protein 2)
- FOS (Fos proto-oncogene, AP-1 transcription factor subunit)
- FOSL1 (FOS like 1, AP-1 transcription factor subunit)
- GAS1 (growth arrest specific 1)
- HMGA2 (high mobility group AT-hook 2)
- IER3 (immediate early response 3)
- IGFBP7 (insulin like growth factor binding protein 7)
- IL1A (interleukin 1 alpha)
- IL7R (interleukin 7 receptor)
- ITGA6 (integrin subunit alpha 6)
- JADE2 (jade family PHD finger 2)
- LY6E (lymphocyte antigen 6 family member E)
- MAFF (MAF bZIP transcription factor F)
- MAGEA3 (MAGE family member A3)
- MN1 (MN1 proto-oncogene, transcriptional regulator)
- MYBL1 (MYB proto-oncogene like 1)
- MYC (MYC proto-oncogene, bHLH transcription factor)
- NFKBIA (NFKB inhibitor alpha)
- NPIPB3 (nuclear pore complex interacting protein family member B3)
- NT5E (5'-nucleotidase ecto)
- PHLDA1 (pleckstrin homology like domain family A member 1)
- PLAC8 (placenta associated 8)
- PLAGL1 (PLAG1 like zinc finger 1)
- PLAT (plasminogen activator, tissue type)
- RGS1 (regulator of G protein signaling 1)
- RIPOR2 (RHO family interacting cell polarization regulator 2)
- S100A8 (S100 calcium binding protein A8)
- SERPINE2 (serpin family E member 2)
- SGK1 (serum/glucocorticoid regulated kinase 1)
- SLC38A1 (solute carrier family 38 member 1)
- SPP1 (secreted phosphoprotein 1)
- TES (testin LIM domain protein)
- TFAP2A (transcription factor AP-2 alpha)
- TGIF1 (TGFB induced factor homeobox 1)
- TIPARP (TCDD inducible poly(ADP-ribose) polymerase)
- TLK2 (tousled like kinase 2)
- TLR2 (toll like receptor 2)
- TPSAB1 (tryptase alpha/beta 1)
- WEE1 (WEE1 G2 checkpoint kinase)
- ZFP36 (ZFP36 zinc finger CCCH-type)
- ZFP36L1 (ZFP36 like 1 zinc finger CCCH-type)
- ZFP36L2 (ZFP36 like 2 zinc finger CCCH-type)
